# CRCGN012_HEPG2_24H:H16

Organism: Homo sapiens
Source: Harmonizome dataset Carcinogenome Chemical Perturbation Carcinogenicity Signatures
Set type: small molecule perturbation
Association: gene-small molecule perturbation associations by differential expression of gene following small molecule perturbation
Measurement: gene expression by L1000 assay

scopolamine hydrobromide tri-hydrate 5.0 um perturbation at 24 h in HEPG2 (Carcinogenome)

Increased expression (31):
EAPP NMU PPARG INPP4B DYNLT3 NR1H2 SMIM40 TESK1 UBQLN2 GSTZ1 PRKCH JADE2 CCL2 SATB1 CCNA1 ZNF589 CHN1 NSDHL SOCS2 CEP57 RRS1 PPP2R5E LCN2 CCDC85B TLR4
DDX42 LOC122526780 PCNA LRRC59 CNTRL JRKL

Decreased expression (22):
- IARS2 (isoleucyl-tRNA synthetase 2, mitochondrial)
- CASP7 (caspase 7)
- C2CD5 (C2 calcium dependent domain containing 5)
- CNDP2 (carnosine dipeptidase 2)
- LSM5 (LSM5 homolog, U6 small nuclear RNA and mRNA degradation associated)
- FGFR4 (fibroblast growth factor receptor 4)
- GDF15 (growth differentiation factor 15)
- ITFG1 (integrin alpha FG-GAP repeat containing 1)
- OXA1L (OXA1L mitochondrial inner membrane insertase)
- VAT1 (vesicle amine transport 1)
- EIF5 (eukaryotic translation initiation factor 5)
- CDC25B (cell division cycle 25B)
- EGF (epidermal growth factor)
- SLC7A5 (solute carrier family 7 member 5)
- ATP6V1D (ATPase H+ transporting V1 subunit D)
- NGRN (neugrin, neurite outgrowth associated)
- CCNB1 (cyclin B1)
- ANKRD10 (ankyrin repeat domain 10)
- KBTBD2 (kelch repeat and BTB domain containing 2)
- TBCA (tubulin folding cofactor A)
- FKBP9 (FKBP prolyl isomerase 9)
- HSPA2 (heat shock protein family A (Hsp70) member 2)
